Organism: Homo sapiens
Source: Harmonizome dataset Carcinogenome Chemical Perturbation Carcinogenicity Signatures
Set type: small molecule perturbation
Association: gene-small molecule perturbation associations by differential expression of gene following small molecule perturbation
Measurement: gene expression by L1000 assay

Increased expression (111):
FHL2, POLD4, ST6GALNAC2, LRP10, SYNGAP1, AGR2, PPARG, IGF2BP2, SERPINE1, NUCB2, ABCC5, GPER1, DUSP4, EDEM1, DYRK3, SLC25A13, CHIC2, CCDC92, IL1B, TM9SF3, SNAP25, DUSP6, PDIA5, ITGB5, PNKP,
GLRX, MAGED1, DHRS2, SKIC2, INPP4B, MZT2B, IL4R, GOLGB1, IER3, LPGAT1, TMEM214, MZT2A, LIMA1, GFPT1, GALE, MAGED2, SLC2A10, GOLGA3, NRIP1, PGM1, VAT1, DNAJB2, QSOX1, TRIOBP, CKAP5,
KLHDC2, SMAD3, SIL1, CSNK1E, STX1A, STXBP2, TTC3, HIVEP2, CALU, CASP7, COPB1, ATXN2, VGLL4, GNAI2, LGALS3BP, SH3BGRL3, TRIB1, PSD3, SQOR, TMEM184B, HDLBP, CAMTA2, SDC4, TPD52L2, FURIN,
IBTK, RALGDS, KCTD5, CENPE, ACADVL, ATOSB, TSC22D4, ADIPOR2, RABGEF1, SUN2, DNAJC1, ATP9A, IL1A, SEMA3B, MVP, ITGA2, ZNF451, NT5E, ENTPD3, NTM, PURA, KDELR3, SEC16A, EPN2, AFTPH,
STAP2, FRYL, SSH3, DPP8, STAMBP, KCNK1, PDXDC1, ABCG1, UBA7, PYGL, NDEL1

Decreased expression (189):
SGK1, S100A8, C1QBP, RGS2, NSDHL, MSMO1, TSC22D3, SLC5A6, ADRB2, PSMG1, LAP3, FAIM, CD320, RPP40, BPHL, ARID4B, PRR15L, HMGCS1, CIAPIN1, ABT1, DNAJA2, INSIG1, PIK3C2B, RPUSD2, PDSS1,
CYCS, CHORDC1, AFG2B, THUMPD2, NFKBIA, TES, SDHAF3, DERA, NFIL3, BAG3, ZNHIT2, GMNN, FDFT1, PYDC1, LIAS, DHX8, ZNF589, PRPF4, NLRP2B, SMNDC1, OIP5, POLE2, URB2, SERPINF1, DSCC1,
VCPKMT, PSMB3, GADD45B, STX17, CGRRF1, GRPEL1, TIMM8A, DCN, TEX10, SH3D19, MYNN, MYZAP, ITGB1BP2, LYPLA1, WDR73, PUS1, MAFB, NUP160, NOP14, RRS1, TIMM10, CD48, EXOSC8, CCDC86, FKBP5,
METTL16, NOP16, VASH2, EMC8, MRPL15, HSD17B11, PAK1IP1, SLBP, MAIP1, SOAT2, CIAO2B, DDX49, CEP70, ILF2, TMEM109, LETM1, NUDT15, ARMCX5-GPRASP2, NDC1, IPO4, PLAAT2, SESN1, POLA2, GBA3, MED28,
DFFB, TSEN2, DNTTIP2, TRAPPC8, NDUFAF4, TYW1, SETD4, PSME3IP1, PRCP, ANKRD49, HAUS3, PLEKHF2, GINS2, IDI1, MRPL44, SDHD, ADI1, GBP1, ZBTB39, ANXA2, TARBP2, CYP4B1, ITGAE, HEATR3, GPR65,
MTERF3, PSMC1, WDR43, HADH, TMEM33, BRIX1, CYP51A1, ARL4A, PRMT5, FECH, TMX2, MCMBP, DCAF17, BTK, GTPBP8, EXOSC5, HINFP, GLUL, ASPN, PTGES3, ARK2N, GCH1, TRDMT1, LMNB1, EVI2B,
MAD2L1BP, SMPDL3A, CLPX, EIF3J, POLR1D, TEFM, STARD5, WDR70, USP39, SETD6, PRKAA1, MAP3K14, SAXO6, CLEC7A, POLD1, HIKESHI, KAT2A, WNT2, SLC35A5, DEPTOR, TOE1, CXCL10, GINS3, TFEC, HSD17B7,
RAD54L, SULT1E1, SLC35B1, PSMD7, DNA2, MCAT, FCGR1A, ERCC6L, MCM4, MRPL48, POLR2D, OXA1L, LSM5, LIN9

Gene list: CRCGN016_MCF10A.WT.HP_24H:L24
hydroxyprogesterone caproate 11.09 um perturbation at 24 h in MCF10A.WT.HP (Carcinogenome)
